Gene set: LAMTOR3
Species: Homo sapiens
Database: Harmonizome dataset LINCS L1000 CMAP CRISPR Knockout Consensus Signatures
Description: late endosomal/lysosomal adaptor, MAPK and MTOR activator 3. This gene encodes a scaffold protein that functions in the extracellular signal-regulated kinase (ERK) cascade. The protein is localized to late endosomes by the mitogen-activated protein-binding protein-interacting protein, and binds specifically to MAP kinase kinase MAP2K1/MEK1, MAP kinase MAPK3/ERK1, and MAP kinase MAPK1/ERK2. Studies of the orthologous gene in mouse indicate that it regulates late endosomal traffic and cell proliferation. Alternatively spliced transcript variants encoding multiple isoforms have been observed for this gene. A pseudogene of this gene is located on the long arm of chromosome 13. [provided by RefSeq, Aug 2011] (NCBI Entrez Gene Database, 8649)
Link: https://ncbi.nlm.nih.gov/gene/8649
Set type: gene perturbation
Association: gene-gene associations by differential expression of gene A following perturbation of gene B
Measurement: gene expression by L1000 assay

Increased expression (250):
RARRES1, S100A9, PDZK1IP1, SORL1, S100A7, C7, AEBP1, LCN2, WT1, DEGS1, NUSAP1, CDKN1B, LYZ, GREM1, CSTA, VCAN, NELL2, SERPINE2, RPS4Y1, SRGN, SLC6A8, CASP10, SNCA, BHLHE41, CCL5,
ANXA6, RRM2, CLEC11A, S100A12, CD44, SLC4A1, CCR2, KLK8, RPIA, CYTIP, NR2F1, MCUB, ETFB, IMPDH2, ISYNA1, DCXR, CXCL12, TBC1D31, COG7, CRISPLD2, AKR7A2, NDRG1, ELANE, CXCL8, RNF144A,
HBD, AHSP, XPO7, OLFM4, UCP2, XK, ITGA4, TRIB2, PCNA, NVL, CYP1B1, MARCHF8, PI3, S100A8, IDH2, PTGER2, FXYD2, NTS, PDE1A, ZW10, SULT1C2, PRPF4, SLC44A4, NPTX2, CLGN,
RBM3, VNN1, PDCD4, PITX3, PCGF2, CDKN2C, LTF, PNMA8A, GALNT6, LOXL1, CA12, ALAS2, SUPV3L1, ASS1, HSD11B2, ADD3, CEP15, MAL, RUVBL1, DEFB1, GZMK, GRB7, RTN3, CETN2, DAXX,
CNPY3, ARG1, GYPC, ACP3, MLEC, DIRAS3, OGFOD3, TMT1A, ITM2C, PTK2, CUTA, HLA-DQA1, GUCY2C, SLC38A10, TMSB15A, HMBS, KCTD12, UROD, ZMIZ1, CIRBP, GMPR, TFF1, CCDC85B, PRC1, CYP4F3,
PRKCA, H1-2, MYBL2, TADA2A, ASRGL1, RAI14, HMGB2, HMGN4, SLAMF7, FTH1, RNASE2, CYP51A1, SFRP1, TCN1, TOX3, DMAC2L, CDK14, FKBP9, RACGAP1, CSGALNACT1, XBP1, ABHD10, GAS1, THBS2, AQP9,
LGALS13, RBM38, GTPBP8, FABP6, SNHG32, PRKACB, PBX3, ST6GAL1, CHGB, POU2AF1, RAB13, GAS6, HOXC6, EIF4EBP1, BPHL, AOC1, LTB, AKAP12, TNFSF13B, PLAAT4, EVI2A, LY75, MAN1C1, RSL1D1, SDC1,
TENT5C, AMH, GPRASP1, PLCL1, LTA4H, CLC, PROM1, BLVRB, SLC3A1, FCN1, KLHL27, RDH11, TOR3A, TST, MAP3K5, BIRC5, DEFA4, CCL19, TRAPPC3, APOBEC3G, PCK1, IL13RA1, SLC16A5, GATM, MNDA,
AATF, VNN2, PLIN3, ALAD, CPVL, GNPTAB, ARHGAP6, COL6A2, FADS1, CES1, PTP4A2, NEFH, LINC00623, PFKM, LGALS2, INSR, IQCE, IFT74, IVNS1ABP, YKT6, DHFR, SPINT2, AP1M2, CAMK2N1, SELENOP,
JUND, AKR1A1, GLB1L2, MRPS10, NPIPB3, ERP29, ALDOC, CFD, EMILIN1, PTGER3, ACTA2, LIG1, FBL, APPBP2, ASF1B, CDC42, EPRS1, CDH1, NID2, UTP18, PGLS, SUSD4, DIAPH2, IGSF6, RIOX2

Decreased expression (250):
GNAS, MYBPC1, CADM1, TM4SF1, DYNLL1, EMP1, TNNC1, TTN, TGFBI, PHACTR2, CXCL14, MSX1, TFPI2, ACTA1, HPGD, GSN, GRIA2, AKR1C2, ID3, CKM, SWAP70, ID1, SIRT3, HSPA1A, TPD52L1,
XIC, MET, PEG10, MOB4, DLX5, TENT5A, MAN2A1, SPOCK1, BIRC2, S100A10, MYL2, MNAT1, FGF13, FHL1, COMT, HOMER1, PGC, APLP2, PPP1R3C, RC3H2, FXYD3, MEX3C, DKK1, KLHL41, HSPB8,
MYL1, TNNC2, LEF1, DNAJA3, CRYAB, MYOT, TCIM, AKR1C1, OLFML2A, STC2, KRT5, GPRC5A, MEF2C, CD163, TOR1A, DMD, PPP1R15A, MAPK6, PMAIP1, MB, GJA1, ECM1, ZBTB35, TAC1, CEACAM6,
TSPAN13, NRN1, PDE4DIP, FABP4, KRT17, KIF5B, RBMS1, KRT13, CCNA2, CCL2, USP6NL, SLC7A5, SFTPB, KRAS, PERP, MTCL1, RNPS1, PMEPA1, TNFRSF21, CHMP4A, KRT6A, VGLL4, FMOD, YTHDF1, MAP7,
WIF1, CD9, CNTN1, GARS1, PRSS23, ARPP21, TMEM70, RNASE1, CSRP3, PDHX, MIR22HG, CDK2AP1, CCNG2, BMP2, DCLK1, BTBD3, ACTN2, SPRR3, LMBRD1, ABHD3, CST3, DKK3, ENO3, SH3BGR, FXYD1,
FABP7, MCUR1, MYO6, PIK3C2A, FOXG1, NPY1R, ME2, TNFRSF12A, TIMP3, LAMC2, SORBS1, TMEM47, IFI27, ACTB, TPM3, HMOX1, SLN, PLCB1, DYNC1LI2, SMAD7, KLF9, TNNI2, ZNF281, ETS2, E2F5,
C1QA, TOX, LAMB3, TSC22D2, IL33R, KAT6B, RGL1, CDKN1A, SIK1, RPS6KA3, SNX7, CHRNA1, TMPRSS11E, AUTS2, PGAM1, ST3GAL5, ERG, PTP4A1, LRRC1, ZBTB38, FGG, ABCC1, NPTN, DSP, PSMA7,
CTSV, KANK1, TAGLN2, BAG3, USP25, DDX21, PIGG, ENTREP1, FKBP1B, POSTN, GSTA4, STAB1, HSPE1, RAB5IF, SLPI, DSTN, HEY1, IGF2BP3, SFTPA2, YAP1, PTPRE, A2M, HSD17B2, S100A2, CD59,
SPRY2, MTF2, HSPB7, MN1, QKI, NKX2-1, ATP6V1G1, MRPS28, MYC, NCK1, DNAJA1, WEE1, VSIG4, ABCA1, ABCB1, MMP7, KLF5, PDLIM5, SPRY1, FGFBP1, TSPAN7, NIBAN1, FZD10, SLCO4A1, CTSZ,
CASD1, MAFF, MRPS30, MYOZ2, PON2, SMPX, GREM2, APOLD1, ANKRD10, SLIT2, PLS3, ACTC1, TMEM43, GALNT1, SLC75A1, MYH2, BIK, GABRP, CCNC, CAPN6, COL2A1, EGR2, NTRK2, C11orf58, DIO2
